Organism: Homo sapiens
Source: Enrichr library Sciplex Drug Perturbation Signatures 2025
Set type: genes differentially expressed after treatment with a drug or compound
Resource: https://jaspar.elixir.no/

Up-regulated or higher (500):
EPHB2, CA12, ZNF33B, HNF1A, SLC38A6, MYOF, HDAC8, CPEB4, RIOK3, TGFBI, NTN4, ARB2A, EPB41L4A, DERA, PTGS2, PKD1L2, YAP1, PEX14, CCDC6, KLHL24, NAMPT, HMGCS1, RAB31, PLCD3, PCBP2,
WSB1, MAST4, WDR72, NSMCE2, TLE1, TMEM245, SCAF11, PDK4, DDB2, GARRE1, NCOA7, AUTS2, NR1D2, PTK2, P4HA1, MIDEAS, ARHGAP10, WDR81, SLC38A9, KYNU, MAP2K6, SLCO3A1, HSPG2, MYO1B, MGAT5,
NLGN4Y, PICALM, HSD17B14, GALNT10, FCHSD2, MCTP1, PARD3, DST, TNS3, NFE2L2, ITPA, PLCB1, B4GALT1, ALDH3A1, NRG1, ACTA2, SBNO1, DHRS3, ZNF282, GALNT11, ITFG1, GPCPD1, SPATS2L, TSKU, PRKCE,
MUC13, PITPNA, PHLDB2, PPFIA1, CYTH1, ARL15, LRMDA, PARD3B, PTPRM, FRMD5, MLXIP, SMIM14, TPM4, NFAT5, CHD4, ST3GAL5, FBXL20, TIPARP, ASTN2, SDC1, SEC23A, ATXN10, TAF3, TMEM41B, EXOC4,
LHFPL2, PCNX4, CYRIB, GCC2, LACTB2, SLC7A11, DGKG, ERC1, MLEC, ABCG2, PLEKHM1, TFDP2, CYFIP2, EPHX1, PPFIBP1, SMYD3, NEMF, TRAM1, SFTPA2, SRGAP1, MAP1B, MYO1E, GABRB3, ALCAM, BAX,
MECP2, SERPINE2, NBPF12, LITAF, FBXL18, SEZ6L2, MYO10, LSM14A, ZBTB20, KIAA0232, PLAUR, CAMK1D, RPS19, NSD3, ZMAT3, ITGB1, DNAH14, PHLDA3, ZNF292, ATRX, PROCR, EIF2AK4, GLB1, DSTN, GSE1,
ZNF644, TMEM165, DUSP5, MICU1, CPNE4, TNFSF15, ORAI2, CPNE8, TMEM156, TRIM56, EDARADD, FER, ACYP2, SVIL, HHAT, SND1, PAN3, RFX7, RAB1A, PCSK6, ASAP1, PSME4, HORMAD1, C1RL, SLC49A4,
CELSR1, CHCHD3, TMEM117, STK38, ZDHHC9, POU2F1, PHLPP1, TM7SF3, AGFG1, DGCR2, HIBADH, NUAK2, PLEKHH2, ABTB3, ALDH3B1, ADAM9, ACER2, GLIS3, RPS6KC1, ARHGAP18, HECW1, WDR1, BCL2L1, ATOSA, AADAC,
VAPB, PRAG1, FAM171A1, KIDINS220, NME7, SP100, POLH, PCSK5, SNX9, FNBP1, RNF19A, MELTF, NDUFAF5, CSRP1, PDLIM1, PTPN4, NEDD4L, BCAS1, HKDC1, MBD5, RBPJ, AKAP13, TMEM131, TGFBR2, TPCN1,
COL18A1, SERPINE1, MGLL, CTSS, USP21, RBM15, LRRC23, PTGR1, METTL8, RPL13A, CPA6, SMAD3, EEA1, RASSF3, RARRES1, ABCA12, TBCK, NDFIP2, CD63, NFATC3, KLHL5, CDC42BPA, ABCC1, SAMD5, FOCAD,
AP1S3, DNAAF9, LGALS12, ZNF331, PRSS23, PCCA, SRSF11, DNM1, ATP9A, ZSWIM6, PDSS2, FHIT, ERC2, CHD6, PTBP3, SPATA18, SVEP1, DNM2, AK1, MAML3, MDM2, NBEA, PILRB, KYAT1, KIAA1671,
CCDC80, ARHGAP17, RAB37, CTSL, TP63, SMIM29, CSTPP1, WWP1, SIPA1L3, ZMAT4, MTHFD1L, RPS27L, CCND3, DOCK5, TARBP1, ZFYVE9, FDXR, SMG6, CPLX2, ANKRD33B, TNPO1, USP49, TMSB4X, PHKB, PBX1,
CTSD, PPP4R3A, EPS8L2, CHORDC1, SPPL3, MSI2, CUX1, SULF2, FAM107B, TBC1D5, IFT74, GCNT3, SP3, B3GALNT2, SLC7A5, NFIA, HERC4, BAZ2B, CREB3L2, ABCC3, DCUN1D4, WIPF1, RIN2, AKAP8, ACSL3,
ENAH, TM4SF20, CYP24A1, MMP7, TNFRSF10B, SEL1L3, TMPRSS4, PRKAR2A, DDX17, ANKRD11, MEF2D, PITPNC1, FOSL1, COL4A5, TIGAR, VOPP1, CEACAM1, TGFB2, PLXNB2, EXOC6B, DGKA, SETBP1, KHDRBS1, MAPK8, SNTB2,
EHBP1, RSRC2, PRICKLE2, PRKACB, IGFBP7, CTIF, SLC41A2, OSBPL1A, SLC2A3, NEDD9, UBXN4, CBR4, METRN, EHMT1, RABAC1, MGRN1, PSMD11, GLE1, NIPAL3, CTNNA1, LYST, MMD, ZDHHC20, MEGF8, EPB41,
RGS20, RNF213, IGF1R, TUT7, TAF15, CRIM1, ZNF609, IMMP2L, MAPK1IP1L, NR4A1, CMPK1, JDP2, FNDC3B, PITRM1, KDM6A, TCP11L1, FN1, TNFAIP8, DENND1B, RASEF, SETD7, NR4A3, LGSN, DENR, BTBD10,
LGALS3BP, GCNT2, EPS8, ADAM23, STK32B, BICC1, STAT5B, SLC23A1, MMAB, ROCK2, EPAS1, RALGAPA2, ARHGEF28, BMPR2, DLC1, EIF4G3, CHD9, RORA, USP36, HSPA4L, FOSL2, SELENOI, CEMIP2, SLC35F3, GSR,
SSH1, MPRIP, SERINC5, SNAP25, VPS53, ZC3HAV1, ZBTB4, IL18, MON2, PTPRS, PAPPA, URI1, TBC1D2B, RGS17, PDXK, ABLIM1, MATN2, TSPAN14, LIPH, R3HDM2, VPS13C, PAIP2, STAT3, RAB10, ASCC3,
VTI1A, ATXN7L1, UBAP1, MRTFA, SLC2A1, S100A4, USP9Y, TCF12, SLC38A1, LRP10, PGRMC2, DHX36, STX5, GNAI1, DENND11, RANBP10, PDE3A, SLC25A16, UNK, SPATA6L, NECTIN2, DCAF5, ELL2, LIMCH1, TXNRD1,
LMCD1, PLEKHG2, MBOAT7, IGFBP4, BNC2, MAVS, NT5C2, OSBPL3, LDLRAD4, CLU, FILIP1, UBE2H, NR3C1, GCLM, ABCC4, PITPNM2, CHKA, PLOD2, ZSWIM5, UTY, KPNA6, ATM, TTC7A, NF1, AKAP9

Down-regulated or lower (500):
ABCA3, ABCC2, ABR, ACACA, ACIN1, ACLY, ACTG1, ACTN4, ADAM10, ADD3, ADGRG6, AFG3L2, AGAP1, AGO3, AGR2, AIMP2, AKIRIN1, AKR1B10, AKR1C3, ALDH1A1, ALDH3A2, ALG13, ALKBH5, ANAPC11, ANAPC16,
ANK3, ANKH, ANKRD27, ANP32A, ANP32B, ANXA2, ANXA4, AOPEP, APPBP2, APRT, AQR, AREG, ARHGAP11B, ARHGAP21, ARHGAP24, ARHGAP26, ARL13B, ASPH, ASPM, ATAD2, ATP1B1, ATP5F1B, ATP6V0A1, ATXN1, ATXN2,
BAZ1A, BMPR1A, BPTF, BRCA1, BRD4, BRI3BP, BRIP1, BSG, CAB39, CACNA1D, CACNA2D1, CALD1, CALM2, CALU, CAMKMT, CANX, CAPNS1, CAPRIN1, CBX5, CCDC138, CCDC57, CCDC88A, CCNI, CD44, CD58,
CD81, CDC123, CDC27, CDC42BPB, CDIN1, CDK13, CDS2, CEACAM6, CENPF, CENPP, CEP128, CIZ1, CKAP4, CKAP5, CLIC4, CLIP2, CLN6, CNNM1, CNOT10, CNTNAP3B, COPA, COX8A, CSDE1, CSGALNACT1, CTBP2,
CTDSPL2, CUEDC1, CYB5B, CYBA, DAPK1, DCAF1, DDX46, DENND1A, DENND5B, DGKH, DHDDS, DIAPH1, DIAPH2, DNAJC5, DNM1L, DOCK10, DPP8, DTX2, DUSP4, DYNC1LI1, DYNC2I1, EFNA5, EFTUD2, EGLN1, EIF2B3,
EIF2S2, EIF4A1, EIF5AL1, EIF5B, ELF3, ELP4, EMC3, EML4, EMP2, ENO1, EPB41L1, EPN2, EZR, FADS2, FAF1, FAF2, FANCA, FAT1, FBL, FBXO11, FGFR1, FGG, FLNA, FLVCR1, FOXK2,
FTL, FUS, FZD6, G3BP2, GAPDH, GFM1, GFPT1, GGA2, GKAP1, GLG1, GNAI3, GNAS, GNB1, GNE, GNPDA1, GPATCH8, GPX2, GRAMD1A, GRAMD1B, GSPT1, HACD1, HACD2, HECTD1, HJURP, HNRNPC,
HNRNPD, HNRNPLL, HNRNPU, HNRNPUL1, HSP90AA1, HSP90AB1, HSP90B1, HSPA4, HUWE1, ICE2, IGF2BP3, IGSF11, ILKAP, INF2, INTS7, IPO9, IQGAP1, IRS2, ITCH, ITGA3, ITGAV, JMJD1C, JPT1, KANSL1, KAT6B,
KCNT2, KDELR1, KHDC4, KIAA1958, KIF11, KIF4A, KMT2C, KPNA2, KRT18, KRT7, KRT8, KRT81, LAMA5, LAPTM4B, LASP1, LCLAT1, LDHA, LMAN1, LMBR1, LOC112694756, LONP2, LPCAT3, LPGAT1, LPP, LRBA,
LRIF1, LRP6, LRPPRC, LRRFIP1, LRRK2, LTBP4, LUC7L3, MACROD2, MAGI3, MAP2K1, MAP2K4, MAP3K20, MAP3K21, MBTD1, MCU, MED13, MED13L, METTL16, MGST3, MKI67, MKLN1, MMS19, MORF4L2, MPDU1, MPP3,
MTUS1, MUSK, MYADM, MYO18A, MYO19, MYO1D, MYO5C, NAA15, NAA25, NAP1L1, NCAPD2, NCKAP1, NCOA3, NDUFS4, NEDD4, NEIL3, NEO1, NFIB, NLN, NOP58, NOSTRIN, NPM1, NQO1, NR6A1, NRIP1,
NRP1, NSD1, NSD2, NUCB1, NUCKS1, NUDC, NUFIP2, NUP107, NUP153, NUP160, NUP210, NUP62, OSBPL10, OXSR1, P3H4, P4HB, PA2G4, PACSIN2, PBRM1, PBX3, PCED1B, PDE4B, PDE4D, PDE8A, PDIA6,
PDLIM5, PDSS1, PDXDC1, PFN1, PHC3, PHGDH, PIK3CB, PKM, PKP4, PLP2, PLS1, PMEPA1, PNPT1, POC1B, POGZ, POLA1, POLE2, POLK, POLR2A, PPP1R9A, PRC1, PRDX4, PRELID2, PRKCA, PRKDC,
PRPF3, PRPF8, PRR11, PTCD3, PTGES3, PTMS, PTP4A2, PTPRK, PUM1, PUS7, PYGB, R3HDM1, RAB11FIP1, RAD51B, RALY, RAN, RAP1B, RAPGEF1, RARS1, RASA2, RBFOX3, RBL1, RCOR1, RFWD3, RHOA,
RNASE3, RNF168, RNF216, RNPS1, ROBO1, RPL12, RPL15, RPL18, RPL19, RPL27A, RPL28, RPL38, RPL4, RPLP0, RPLP1, RPLP2, RPN2, RPRD2, RPS16, RPS2, RPS21, RPS29, RPS3, RPSA, RPTOR,
RREB1, RSL1D1, RSL24D1, RTN3, S100A6, SCAF8, SCD, SCFD2, SEC11A, SEPTIN6, SEPTIN9, SH3KBP1, SH3RF1, SHLD2, SIK3, SIN3A, SKP1, SLC22A23, SLC25A2, SLC39A11, SLC39A14, SLC3A2, SLTM, SLX4IP, SMAD5,
SMAD6, SMC4, SMC5, SNRPB, SNRPD2, SPATS2, SPTBN1, SQLE, SREBF1, SRPK1, ST3GAL3, ST6GAL2, STIM1, STIP1, STK39, SUGP2, SUMF1, SURF4, SUZ12, SYNGR2, TACC2, TAOK1, TAOK3, TBCA, TBL1X,
TFAP2A, TFPI, THADA, THOC2, THSD4, THSD7A, TIMM50, TJP1, TKT, TLK1, TM4SF1, TM9SF4, TMED3, TMEM135, TMEM65, TMEM87A, TMPO, TMSB10, TNPO2, TNPO3, TOP2A, TOP2B, TP53, TPI1, TPM2,
TPM3, TPX2, TRPC4AP, TRPM7, TTC17, TTC19, TTC39B, TTC7B, TUBB, TULP3, U2SURP, UACA, UBA2, UBB, UBE2E1, UBE2M, UBE2R2, UBL4A, UBQLN1, UBR3, UBTF, UBXN2A, UEVLD, UGDH, UGGT1,
USP3, USP53, USP7, USP9X, UTP6, VKORC1L1, VMP1, VPS13B, VPS54, VPS72, VWA8, WAC, WIPF2, WWOX, WWTR1, XPO1, XRCC5, XRCC6, YWHAE, ZCCHC7, ZDHHC17, ZFR, ZMYM2, ZNF638, ZNRF3

Gene set: A549 ALISERTIB 100NM 72H
